# GSE129244_0_v_5_lmo2_mouse

Organism: Mus musculus (genes given as human orthologs)
Source: Harmonizome dataset RummaGEO Gene Perturbation Signatures
Set type: gene perturbation
Association: gene-gene perturbation associations by differential expression of genes across RNA-seq samples from NCBI GEO
Measurement: gene expression by RNA-seq

wild type dn4 replicate cd4 cells cell subtype vs lmo2tg ldb1 ko dn4 replicate cd4 cells cell subtype (RummaGEO, )

Increased expression (1027):
A1CF ABCG1 ABHD13 ABHD17B ABHD2 ABI1 ABI2 ABTB3 ACOT9 ACP5 ACSF2 ACSS2 ACSS3 ACVR2A ADAM10 ADAM19 ADAMTS6 ADCY1 ADD3 ADGRE5 ADGRG5 ADGRV1 ADRB2 AFTPH AGFG1
AGPS AHNAK ALAS2 AMIGO2 AMN1 ANKRD12 ANKRD44 ANKRD55 ANKRD63 ANO10 ANXA5 ANXA7 AP1S2 AP3M2 AP3S1 ARAP2 ARHGAP20 ARHGAP25 ARHGAP31 ARHGAP4 ARHGEF3 ARID4A ARID4B ARID5A ARID5B
ARL4A ARL4C ARL6IP1 ARMCX3 ARPC2 ARPC5 ARRB1 ARRDC3 AS3MT ASB13 ATAD2B ATCAY ATG4A ATP11B ATP1B1 ATP2C1 ATP6AP2 ATRNL1 AVL9 AVPR1A B2M B3GNT5 BACH2 BAZ2B BCAS3
BCL10 BCL2 BCL3 BCL6 BIN2 BIRC2 BLTP1 BMF BMI1 BMP10 BNIP3L BPGM BROX BRWD3 BTG1 BTG2 BTLA C16orf54 C18orf54 C1GALT1 C4orf50 C5orf34 CACNA2D4 CACNB3 CADPS2
CALCOCO1 CAMK2N1 CAP2 CAPN13 CARD11 CARD6 CARMIL3 CARNS1 CAST CASTOR1 CBFB CBL CBLB CCDC102A CCDC152 CCDC171 CCDC180 CCDC186 CCDC71L CCDC82 CCL22 CCNG1 CCNG2 CCNI CCNL1
CCR6 CCR7 CCR9 CCRL2 CCSER2 CD160 CD19 CD1D CD2 CD200R1 CD244 CD247 CD27 CD274 CD37 CD40LG CD46 CD5 CD52 CD53 CD55 CD6 CD7 CD72 CD74
CD83 CD84 CD8A CD9 CD99L2 CDC14A CDC42EP3 CDC50A CDK17 CDKN1B CDKN2AIP CDKN2D CDO1 CEACAM16 CELF2 CELF5 CEP120 CEP95 CEPT1 CERS4 CFAP141 CFAP54 CFLAR CGGBP1 CHD2
CHD6 CHD7 CHRNB1 CHST3 CHUK CIP2A CISH CITED2 CLCF1 CLCN4 CLDN10 CLK1 CLK4 CMPK1 CMPK2 CMTM6 CNGA1 CNN2 CNOT7 COLEC12 COMMD8 COQ10B COXFA4L3 CPEB1 CPEB2
CPEB4 CRBN CREB1 CREBBP CREBRF CREM CROT CRTAM CRYBG1 CSNK1A1 CSRNP2 CST7 CTSH CTSO CTSS CTSW CXCR6 CXorf65 CYP19A1 CYP2R1 CYSLTR2 CYTH4 CYTIP DAB2IP DAPL1
DBN1 DCC DCUN1D3 DDIT4 DDX3X DDX5 DENND1C DENND2D DENND3 DENND5A DEPDC1 DGKA DLGAP4 DMTF1 DMXL1 DNAAF9 DNAH8 DNAJB4 DNAJB5 DNAJB9 DOCK11 DOCK2 DOP1B DORIP1 DR1
DRAM2 DST DTX1 DUSP1 DUSP2 DUSP5 DUSP6 DYNLT3 DYRK2 DZIP1 EBI3 EEIG1 EGR1 EGR2 EGR3 EGR4 EIF4B ELK3 ELMOD2 EML5 EMP1 ENC1 ENDOD1 ENO2 ENO3
EPB41L1 EPC1 EPC2 EPHX1 EPS15 EPSTI1 ERBIN ERRFI1 ESCO1 ESRP1 ESYT2 ETS1 ETV1 EVL EXPH5 FAM107B FAM124B FAM131A FAM13B FAM20A FAR2 FBXO11 FBXO27 FBXO32 FBXO33
FCER1G FCHO2 FCMR FGD3 FGF8 FGL2 FHL2 FILIP1L FLNA FLT3LG FMR1 FNIP1 FOS FOSL2 FOXJ2 FOXO1 FOXP1 FRMD4B FYCO1 FYN GABBR1 GADD45A GADD45B GDF11 GGT5
GGTA1 GIMAP4 GIMAP8 GJB2 GLIPR1 GLIPR2 GLIS3 GMFG GNG2 GOLPH3 GPBP1 GPCPD1 GPM6B GPR137B GPR137C GPR15 GPR162 GPR171 GPR18 GPR183 GPR68 GRAMD1A GRAMD2B GRM5 GSAP
GSDMD GSK3B GSN GUCY1A1 GZMH H2AZ1 HACE1 HAP1 HAS2 HAUS3 HBP1 HDAC9 HDGFL3 HECA HECTD2 HECW2 HELZ2 HERC3 HERC6 HERPUD2 HEXB HEYL HIF1A HIVEP2 HLA-DOA
HLA-DOB HNRNPH1 HOMER1 HOPX HOXA10 HOXC4 HRH2 HSD11B1 HSPA12A HSPA13 ICOS ID2 IDS IFI27L2 IFNGR1 IFT80 IGF2BP1 IGFBP4 IKBKE IKZF2 IL12RB1 IL16 IL2RB IL2RG IL6R
IL6ST ILDR1 INO80D INPP1 INPP4A INPP5B INSIG2 INSL6 INTS6L IPO9 IRAK2 IRF2 IRF4 IRF7 IRF9 ISG20 ITCH ITFG1 ITGA3 ITGA7 ITGA9 ITGAE ITGAL ITGAM ITGB2
ITGB3 ITGB7 ITGB8 ITIH5 ITK ITM2A ITM2B IZUMO1R JAK1 JAK2 JAKMIP1 JAML JARID2 KAT2B KCTD18 KDM3A KDM7A KEL KIAA0513 KIF26B KIFC2 KLF2 KLF4 KLF6 KLF8
KLHL24 KLHL28 KLHL4 KMT2C KMT2E KMT5B KRCC1 KRIT1 LAG3 LAMB3 LAMP2 LAPTM4A LAPTM5 LATS2 LBH LCP2 LDLRAP1 LEMD3 LEPROTL1 LETM2 LFNG LGALS7 LGALS8 LIPA LITAF
LMBR1L LMO2 LNPEP LOC728392 LONP2 LOX LPAR4 LPAR6 LRIF1 LRIG2 LRRC23 LRRC32 LRRC70 LRRC75B LSMEM1 LSP1 LTA LTB LYPD6B LYPLA1 LYSMD2 LYSMD3 LZTS1 MACF1 MAML2
MAN1C1 MAN2A1 MANBA MAP3K12 MAP4K4 MAPK11 MAPKAPK3 MARCHF7 MASP1 MCHR1 MCL1 MCOLN3 MCTP1 MDM4 MED13 MED14 MED7 MEST MEX3B MGST2 MICAL1 MIMS2 MINDY2 MMP14 MMRN2
MOB3A MOB3C MOB4 MORC3 MORF4L1 MOSPD1 MSN MTERF3 MTURN MX1 MXD1 MYBL1 MYCN MYH15 MYL12B MYLIP MYO1E MYO1F NAA30 NAB1 NABP1 NAPG NBEAL1 NDFIP1 NDFIP2
NDRG2 NEDD9 NETO2 NEURL3 NFAT5 NFATC1 NFATC2 NFIA NFKBIA NFKBIZ NID1 NIPA2 NIPAL1 NIPAL2 NIPAL3 NKG7 NLK NLRC3 NLRC5 NOCT NOD1 NPAS4 NPTX2 NR4A1 NR4A2
NR4A3 NRGN NRIP1 NRP2 NT5E OAS3 OGA OGT OLIG3 OR52H1 ORC4 ORM1 ORMDL1 OSBPL8 OSBPL9 OSGIN1 OTOF OTUD1 OTULINL P2RX7 P4HA3 PADI3 PAQR7 PARP14 PARP3
PARP4 PARP6 PARP8 PATJ PAX5 PAXBP1 PBXIP1 PCED1B PCF11 PCGF5 PCMTD2 PCSK1 PDCD1LG2 PDCD4 PDCL PDE3B PDE7A PDLIM5 PEA15 PELI1 PERP PFN2 PGAP1 PGLYRP2 PHF1
PHF20L1 PIK3C2A PIK3R3 PIM1 PITPNM1 PKD2L2 PLCB2 PLCL1 PLCL2 PLD3 PLEK PLEKHA8 PLEKHF2 PLEKHG2 PLGRKT PLK2 PLPP6 PLXNB1 PLXNC1 PMEL PMEPA1 PNMA8C PNRC1 PNRC2 POU2AF1
POU2F2 PPP1CB PPP1R12A PPP1R18 PPP2R5A PPP2R5E PPP6R2 PREX1 PRKAR1A PRKCQ PRKD2 PRKX PRMT2 PRPF39 PRR5L PSD3 PTBP3 PTEN PTGER2 PTGFRN PTK2B PTMS PTP4A1 PTPN12 PTPN22
PTPRC PTPRE PXDC1 QKI QPRT RAB11A RAB19 RAB2B RAB37 RAB3B RAI14 RALGPS1 RANBP6 RAP1A RAP1B RAP2C RAPGEF6 RARG RASA1 RASA2 RASA3 RASAL3 RASGEF1A RASGRF2 RASGRP1
RASGRP4 RASL11B RAVER2 RB1 RB1CC1 RBL2 RBM18 RBM39 RCBTB2 RCHY1 REL RELB RELCH RESF1 RETREG1 REXO5 RFX3 RGS1 RGS16 RGS2 RGS3 RGS9 RICTOR RIGI RIPOR2
RMDN1 RNF103 RNF11 RNF111 RNF122 RNF13 RNF138 RNF139 RNF14 RNF145 RNF167 RNF19A RNF2 RNF38 ROCK1 RPGRIP1 RRAD RSAD2 RSBN1 RSBN1L RSPRY1 RSRP1 RTN4 RTP4 RUFY4
S100A10 S100A11 S100A4 S100A6 S1PR1 S1PR4 SAMD9L SAMHD1 SAMTOR SCAI SCEL SCG3 SCYL2 SDC1 SDC3 SEC11C SEC62 SELENOP SELENOT SEMA4F SENP7 SEPTIN7 SERINC1 SERTAD2 SERTAD4
SESN3 SF3B1 SFPQ SFT2D2 SGK1 SGMS1 SH2D1A SH2D3C SH3BGRL2 SH3TC1 SHISA2 SHISA5 SIAH1 SIDT1 SIRT1 SKIL SLAMF1 SLAMF6 SLC10A2 SLC12A6 SLC14A1 SLC15A1 SLC16A3 SLC18A2 SLC22A4
SLC25A27 SLC25A36 SLC25A46 SLC26A1 SLC30A1 SLC35B3 SLC35D2 SLC35D3 SLC37A3 SLC38A6 SLC38A9 SLC43A2 SLC44A2 SLC45A3 SLC4A8 SLC5A12 SLC9A6 SLC9A9 SLC9B2 SLCO5A1 SLCO6A1 SLITRK4 SMAD4 SMAD7 SMC4
SMIM15 SMNDC1 SMURF2 SNCA SNX14 SNX33 SOCS3 SORL1 SOX4 SOX8 SP100 SP4 SPACA9 SPATA1 SPIN4 SPOCK2 SPRY1 SPRY2 SPSB1 SPTB SPTY2D1 SRGN SRSF11 SRSF12 SSH2
ST3GAL2 ST6GAL1 ST8SIA3 ST8SIA4 STAT1 STK10 STK17B STRN STX16 STXBP3 SUCO SUPT20H SUSD6 SYAP1 SYNE1 SYNJ1 SYNPO SYPL1 SYT14 TAF13 TAGAP TANK TAPBP TAX1BP3 TBX2
TBX3 TBX6 TCEAL3 TCN2 TCP11L2 TDRD7 TDRP TEC TECPR1 TENT5A TENT5C TES TESPA1 TGFB3 TGFBR2 TGM2 THOC2 TIA1 TIGD2 TIGIT TIMP2 TIPE2 TLE2 TLE4 TLR1
TLR7 TM9SF3 TMCC1 TMEM106B TMEM121B TMEM141 TMEM154 TMEM161B TMEM181 TMEM184C TMEM243 TMEM263 TMEM38A TMEM50A TMEM71 TMEM87B TMEM9B TMOD1 TMSB10 TMSB4X TMX1 TMX3 TNFAIP3 TNFAIP6 TNFAIP8
TNFRSF11B TNFRSF13B TNFRSF9 TNFSF8 TNIK TNKS2 TOB1 TOB2 TP53INP1 TP53INP2 TPM4 TRAF3IP3 TRAF5 TRAFD1 TRAM1 TREML2 TRERF1 TRIB2 TRIM21 TRIM23 TRIM26 TRIM33 TRIM59 TRIP12 TRPM1
TSC22D2 TSPAN32 TTC14 TTC39B TUG1 TULP4 TUT7 TWSG1 TXK TXNIP UBA7 UBASH3B UBE2B UBE2D1 UBE2D3 UBE2G1 UBE2H UBE2L6 UBL3 UGCG ULK3 USP33 USP35 UTF1 UTRN
VAV3 VEZF1 VIM VPS13D VPS37A VPS54 VSIR WASL WDFY2 WDR13 WDR26 WDR37 WDR44 WLS WNT5B WSB1 XAF1 XCR1 XPO1 YAF2 YME1L1 YPEL3 YPEL5 YTHDC1 YTHDF3
ZBTB10 ZBTB20 ZBTB33 ZBTB4 ZBTB6 ZC3H7A ZDHHC17 ZDHHC20 ZFAND5 ZFAND6 ZFP36 ZFP36L1 ZMYM2 ZNF182 ZNF260 ZNF318 ZNF35 ZNF467 ZNF608 ZNF654 ZNF704 ZNF800 ZNF831 ZNRF1 ZSCAN29
ZSWIM6 ZUP1

Study: GSE129244
Link: https://rummageo.com/term-search?q=GSE129244
